Organism: Homo sapiens
Source: Harmonizome dataset Tahoe Therapeutics Tahoe 100M Perturbation Atlas
Set type: drug perturbation
Association: gene-drug perturbation associations by differential expression of gene following drug perturbation
Measurement: gene expression by RNA-seq

Increased expression (100):
SNAP25, SMOC1, PDE10A, VGF, MYH9, HIVEP2, ERRFI1, ELL2, GBE1, NR3C1, PLOD2, GRB10, HUWE1, FAM13A, DTNA, FAT1, TMEM255B, BNIP3L, APP, ADARB1, SLC5A3, CAMK1D, DGKD, NR4A1, ZSWIM6,
EP300, AUH, RANBP2, ANKRD36C, PTK2, NEDD4L, HSPA8, NBAS, PARD3, SIK3, DST, PSME4, MCL1, SDK1, TSPYL2, SGIP1, IQSEC1, MSN, BACE2, AHR, SSBP2, CNOT1, RNASE12, TENT4A, EZR,
ASPH, PPP6R3, PICALM, LCOR, TRIO, CTNNA1, IVNS1ABP, ADARB2, CEMIP, WAC, VEGFA, BRD2, SNRNP200, DUSP10, DIP2C, TOP1, ANKH, ARFGEF3, SPTBN1, PELI2, LIMCH1, CCNL1, RUNX1, FNDC3B, SLC6A6,
DOCK5, PDE8A, MPRIP, UBE2QL1, RNF144A, YEATS2, ZNF407, LRRTM4, GPCPD1, AKAP13, SVIL, ATRN, HDAC4, FAM91A1, FOS, ZZEF1, LPP, SUCO, PCBP3, HSPH1, HYOU1, TTC19, USPL1, RALGAPA2, RUNX1T1

Decreased expression (100):
PTMA, CALCA, HSP90AA1, GAPDH, NALF1, RPS21, IGFBP2, PEG10, RPS3, CENPF, FTL, ENO1, TOP2A, ACTG1, MT2A, GRIK1, IFI6, STC1, RPS8, KCND2, NKAIN2, S100A9, RPL11, NUCKS1, RPS6,
SCG2, SYT1, RIT2, RPLP1, RPL26, RPL23, RPL37A, RPL37, IGFBP5, TENM1, RPS27A, PABPC1, ISG15, RPL8, GNAS, RPS25, PSMA7, HNRNPA2B1, ATP5F1E, EIF4A1, SNTG1, TPT1, UQCRB, RPS16, RPLP0,
TXNRD1, RPL35, KPNB1, RPS19, CPE, MAP1B, RPL38, TSHZ2, CACNA1A, RPL12, RPL35A, RIMS2, TMSB10, FOXC1, RPL32, CHCHD2, RPS27, B2M, ADGRL2, RPS12, DEK, KCNB2, HSPD1, RPS23, RPL36AL,
RPL36, RPL30, RPS29, MKI67, DGKB, RPL31, COX4I1, RPS17, CCDC88A, EIF5B, PFN1, NIPSNAP2, RPS11, RTN4, CHGA, RPS14, RPS5, RPL7, RPLP2, RPL19, SMYD3, RPL5, RACK1, TUBB4B, TAX1BP1

Set: Cloxacillin (sodium)_SHP-77
Cloxacillin (sodium) perturbation in SHP-77 cell line (Tahoe Therapeutics)
